Organism: Homo sapiens
Source: Harmonizome dataset LINCS L1000 CMAP Signatures of Differentially Expressed Genes for Small Molecules
Set type: small molecule perturbation
Association: gene-small molecule associations by differential expression of gene following small molecule perturbation
Measurement: gene expression by L1000 assay

Increased expression (36):
ACTA2 ACTG2 AGR2 ATP8B1 CALD1 CCN2 COL15A1 CTSK DKK3 EPB41L2 EPCAM F2RL1 GATA3 GREB1 HADHA HTR2B IGFBP6 ITM2C JAG1 KRT19 MGP MMP12 MMP3 MYH11 ORAI2
PDGFRA PEG3 PIR PLIN2 PMP22 RBP1 RGS10 SERPINF1 TAGLN TCFL5 THBS1

Decreased expression (56):
- LGALS3BP (galectin 3 binding protein)
- FCN1 (ficolin 1)
- MNDA (myeloid cell nuclear differentiation antigen)
- IFI30 (IFI30 lysosomal thiol reductase)
- BASP1 (brain abundant membrane attached signal protein 1)
- HERPUD1 (homocysteine inducible ER protein with ubiquitin like domain 1)
- LYPLA1 (lysophospholipase 1)
- TNFSF10 (TNF superfamily member 10)
- CLIC3 (CLIC family member 3)
- TCN1 (transcobalamin 1)
- TOB2 (transducer of ERBB2, 2)
- TSPAN13 (tetraspanin 13)
- RNF167 (ring finger protein 167)
- BTG1 (BTG anti-proliferation factor 1)
- BANK1 (B cell scaffold protein with ankyrin repeats 1)
- LY75 (lymphocyte antigen 75)
- GSTP1 (glutathione S-transferase pi 1)
- SNRNP25 (small nuclear ribonucleoprotein U11/U12 subunit 25)
- TUBA4A (tubulin alpha 4a)
- DUSP6 (dual specificity phosphatase 6)
- SERPINA1 (serpin family A member 1)
- 1060P11.3
- ATP6V0E1 (ATPase H+ transporting V0 subunit e1)
- MS4A3 (membrane spanning 4-domains A3)
- PPL (periplakin)
- ATP6V0C (ATPase H+ transporting V0 subunit c)
- BAX (BCL2 associated X, apoptosis regulator)
- MEGF9 (multiple EGF like domains 9)
- PTGDS (prostaglandin D2 synthase)
- KLF2 (KLF transcription factor 2)
- S100A8 (S100 calcium binding protein A8)
- SLPI (secretory leukocyte peptidase inhibitor)
- CEBPA (CCAAT enhancer binding protein alpha)
- BPI (bactericidal permeability increasing protein)
- GJA1 (gap junction protein alpha 1)
- CTSG (cathepsin G)
- PLAAT3 (phospholipase A and acyltransferase 3)
- S100A12 (S100 calcium binding protein A12)
- IGHM (immunoglobulin heavy constant mu)
- CX3CR1 (C-X3-C motif chemokine receptor 1)
- ANGPT1 (angiopoietin 1)
- JCHAIN (joining chain of multimeric IgA and IgM)
- FGFR4 (fibroblast growth factor receptor 4)
- CYB5A (cytochrome b5 type A)
- MKNK2 (MAPK interacting serine/threonine kinase 2)
- CEACAM6 (CEA cell adhesion molecule 6)
- CCNG2 (cyclin G2)
- CLC (Charcot-Leyden crystal galectin)
- CITED2 (Cbp/p300 interacting transactivator with ED-rich tail 2)
- RAD23B (RAD23 nucleotide excision repair protein B)
- GATA2 (GATA binding protein 2)
- HBB (hemoglobin subunit beta)
- CST7 (cystatin F)
- AZGP1 (alpha-2-glycoprotein 1, zinc-binding)
- S100A9 (S100 calcium binding protein A9)
- IGL (immunoglobulin lambda locus)

Gene set: BRD-K00615600_Unable to generate chemical name O-4537-1_HT29_24.0_h_10.0_um
